FOXD4L6 SIRNA T47D HUMAN GSE79586 RNASEQ DOWN
Homo sapiens, ChEA3 benchmark signatures

Content: genes that go down after a single transcription factor is knocked out, knocked down or overexpressed (GEO study)

Genes (199):
ADIPOR2, AGRN, AHCY, ANKLE2, ANXA6, ARHGAP11A, ARL6IP1, ARPC5, ATAD2, ATF4, ATP5F1B, BAZ1B, CADM1, CALM1, CALR, CBX1, CBX3, CBX5, CD164, CDC6, CDK1, CELF1, CELSR1, CENPF, CHCHD2,
CHTF8, CLDN1, CLIC4, CLPTM1L, CMTM4, COX8A, CSE1L, DAZAP1, DDR1, DEK, DERL1, DHCR24, DHCR7, DHFR, DHTKD1, DLGAP5, DYNC2I2, ECT2, EEF2, EFHD1, EIF3C, ELAVL1, FAM111B, FAM91A1, FANCI,
FDPS, FEN1, FLNA, FN3KRP, FUS, FYTTD1, GANAB, GAPDH, GATA3, GLO1, GRINA, GRK2, GRN, H1-10, H2AX, H2AZ1, HIPK3, HMGB1, HMGN2, HNRNPA0, HNRNPA1, HNRNPA2B1, HNRNPA3, HNRNPR, HSP90B1,
HSPA1A, HSPA1B, HSPA8, IDH2, IDI1, IGFBP5, IGSF3, JPT1, KDELR2, KIF11, KNL1, LBR, LMNA, LMNB2, LNPEP, LPCAT1, LRATD2, MAGT1, MAL2, MAPRE1, MCM3, MCM4, MCM6, MCM7, MEAF6,
MKI67, MLEC, MLLT1, MORF4L2, MTHFD1, MTPN, MTRNR2L12, MYBL2, NAP1L4, NCAPD3, NEK7, NEMP1, NSD2, NUCLEOLIN, NUP107, NUP210, NUSAP1, OAS3, P4HB, PACS1, PAICS, PAK2, PAPOLA, PARP1, PCBP2,
PCNA, PDIA3, PGAM4, PGR, PHGDH, PLBD2, POLE3, PPDPF, PRC1, PREX1, PRKCI, PRKDC, PRMT5, PRRC2A, PTMA, PTPN14, PTPRF, QSER1, RAB5B, RAD21, RBM25, RCAN1, RECQL, RNF26, RPL8,
RPLP1, RPS2, RRM1, RRM2, S100A9, SAPCD2, SART3, SELENOI, SEPTIN9, SERF2, SERPINA6, SHOC2, SMC1A, SMC4, SNRPB, SPINT2, SQLE, SRSF2, STMN1, TEAD1, TFDP1, TGOLN2, THBS1, TIMELESS, TK1,
TMED2, TMEM106C, TMEM245, TMPO, TOMM20, TOP2A, TP53I11, TPR, TPX2, TRIP13, TRPS1, TUBA1B, TUBB2A, TUBB4B, TXNDC5, UBE3C, UBR7, UHMK1, UHRF1, UNC119B, UNG, WDR26, ZC3H11A, ZWINT
